Gene set: BRD-K25737009_-666_RKO_6.0_h_40.0_um
Species: Homo sapiens
Database: Harmonizome dataset LINCS L1000 CMAP Signatures of Differentially Expressed Genes for Small Molecules
Set type: small molecule perturbation
Association: gene-small molecule associations by differential expression of gene following small molecule perturbation
Measurement: gene expression by L1000 assay

Increased expression (99):
- 1060P11.3
- AARS1 (alanyl-tRNA synthetase 1)
- ABCA8 (ATP binding cassette subfamily A member 8)
- ALDH1A1 (aldehyde dehydrogenase 1 family member A1)
- AMFR (autocrine motility factor receptor)
- ANPEP (alanyl aminopeptidase, membrane)
- ARHGEF2 (Rho/Rac guanine nucleotide exchange factor 2)
- ARMCX1 (armadillo repeat containing X-linked 1)
- BAG3 (BAG cochaperone 3)
- BANK1 (B cell scaffold protein with ankyrin repeats 1)
- BEX4 (brain expressed X-linked 4)
- BTG1 (BTG anti-proliferation factor 1)
- C1orf54 (chromosome 1 open reading frame 54)
- CA2 (carbonic anhydrase 2)
- CD24 (CD24 molecule)
- CDH1 (cadherin 1)
- CHI3L1 (chitinase 3 like 1)
- CHMP4A (charged multivesicular body protein 4A)
- CRYAB (crystallin alpha B)
- CSF2RB (colony stimulating factor 2 receptor subunit beta)
- CYTIP (cytohesin 1 interacting protein)
- DDIT3 (DNA damage inducible transcript 3)
- DDIT4 (DNA damage inducible transcript 4)
- DNAJB2 (DnaJ heat shock protein family (Hsp40) member B2)
- DYRK3 (dual specificity tyrosine phosphorylation regulated kinase 3)
- ENPP2 (ectonucleotide pyrophosphatase/phosphodiesterase 2)
- EZR (ezrin)
- FAIM (Fas apoptotic inhibitory molecule)
- FAM107A (family with sequence similarity 107 member A)
- FBXO11 (F-box protein 11)
- FOLR1 (folate receptor alpha)
- FOSL2 (FOS like 2, AP-1 transcription factor subunit)
- FOXO1 (forkhead box O1)
- FTH1 (ferritin heavy chain 1)
- GABRP (gamma-aminobutyric acid type A receptor subunit pi)
- GJA1 (gap junction protein alpha 1)
- GPER1 (G protein-coupled estrogen receptor 1)
- GREB1 (growth regulating estrogen receptor binding 1)
- GSPT1 (G1 to S phase transition 1)
- HAPLN1 (hyaluronan and proteoglycan link protein 1)
- HEPH (hephaestin)
- HLA-DPA1 (major histocompatibility complex, class II, DP alpha 1)
- HLA-DQA1 (major histocompatibility complex, class II, DQ alpha 1)
- HMOX1 (heme oxygenase 1)
- HSPA6 (heat shock protein family A (Hsp70) member 6)
- HSPH1 (heat shock protein family H (Hsp110) member 1)
- IGHM (immunoglobulin heavy constant mu)
- IRAG2 (inositol 1,4,5-triphosphate receptor associated 2)
- JCHAIN (joining chain of multimeric IgA and IgM)
- KHNYN (KH and NYN domain containing)
- LAMP3 (lysosome associated membrane protein 3)
- LITAF (lipopolysaccharide induced TNF factor)
- MAN2A1 (mannosidase alpha class 2A member 1)
- MARF1 (meiosis regulator and mRNA stability factor 1)
- MBOAT7 (membrane bound acylglycerophosphatidylinositol O-acyltransferase MBOAT7)
- MBP (myelin basic protein)
- MFAP5 (microfibril associated protein 5)
- MME (membrane metalloendopeptidase)
- MMP1 (matrix metallopeptidase 1)
- MSMB (microseminoprotein beta)
- MT1M (metallothionein 1M)
- NEFH (neurofilament heavy chain)
- NGRN (neugrin, neurite outgrowth associated)
- NUPR1 (nuclear protein 1, transcriptional regulator)
- PENK (proenkephalin)
- PLA1A (phospholipase A1 member A)
- PLP1 (proteolipid protein 1)
- PLPP3 (phospholipid phosphatase 3)
- PPIC (peptidylprolyl isomerase C)
- RABGAP1L (RAB GTPase activating protein 1 like)
- RGCC (regulator of cell cycle)
- RGS13 (regulator of G protein signaling 13)
- RGS4 (regulator of G protein signaling 4)
- RGS5 (regulator of G protein signaling 5)
- SCGB2A1 (secretoglobin family 2A member 1)
- SCUBE2 (signal peptide, CUB domain and EGF like domain containing 2)
- SEC14L1 (SEC14 like lipid binding 1)
- SELE (selectin E)
- SELENBP1 (selenium binding protein 1)
- SERPINH1 (serpin family H member 1)
- SFRP1 (secreted frizzled related protein 1)
- SH3BGR (SH3 domain binding glutamate rich protein)
- SNN (stannin)
- SOD2 (superoxide dismutase 2)
- SRC (SRC proto-oncogene, non-receptor tyrosine kinase)
- STC2 (stanniocalcin 2)
- TCEAL9 (transcription elongation factor A like 9)
- TCL1A (TCL1 family AKT coactivator A)
- TFPI2 (tissue factor pathway inhibitor 2)
- THBS1 (thrombospondin 1)
- TP53BP2 (tumor protein p53 binding protein 2)
- TPM2 (tropomyosin 2)
- TTC39A (tetratricopeptide repeat domain 39A)
- VEGFA (vascular endothelial growth factor A)
- VGLL1 (vestigial like family member 1)
- VPREB3 (V-set pre-B cell surrogate light chain 3)
- WARS1 (tryptophanyl-tRNA synthetase 1)
- XIST (X inactive specific transcript)
- ZIC1 (Zic family zinc finger 1)

Decreased expression (69):
SERPINB5, ARHGEF40, SCD5, PDGFC, IL1RAP, HMGCS1, NUAK1, GNAS, TEX10, RPS4Y1, GRWD1, EPN2, SQLE, NFIB, GPX2, HPGD, CEACAM5, COX11, REEP1, SCML1, BAZ1A, HSD17B10, ANKRD10, F12, ASS1,
TIPARP, SCNN1A, GGCT, ARL6IP5, RFK, GABRE, JPT1, ME1, ALDH3A2, SRD5A1, TM4SF1, MEIS1, ZNF512B, MLEC, ASPH, LAPTM4B, PERP, BLCAP, TRIM14, SDC1, PDLIM2, SLCO1B3, APMAP, PBX3, RIN2,
DDX3Y, KRT10, SPTSSA, SCML2, PPP2R5E, SHB, STX1A, HOPX, NREP, CBR4, CEMIP, KDM5D, CCNF, CDA, PEG10, BMI1, MGST2, SLC1A1, SERPINE2
